# LJP005 HEPG2 24H-NVP-AEW541-10

Organism: Homo sapiens
Source: Enrichr library LINCS L1000 Chem Pert
Set type: genes differentially expressed after treatment with a drug or compound
Resource: https://clue.io/

Up-regulated or higher (103):
- ADGRG6 (adhesion G protein-coupled receptor G6)
- AKR1B10 (aldo-keto reductase family 1 member B10)
- AKR1C1 (aldo-keto reductase family 1 member C1)
- AKR1C2 (aldo-keto reductase family 1 member C2)
- AKR1C3 (aldo-keto reductase family 1 member C3)
- ALDOC (aldolase, fructose-bisphosphate C)
- ANG (angiogenin)
- ANKRD36B (ankyrin repeat domain 36B)
- ARL6IP5 (ARF like GTPase 6 interacting protein 5)
- BDH1 (3-hydroxybutyrate dehydrogenase 1)
- BHLHE41 (basic helix-loop-helix family member e41)
- BNIP3L (BCL2 interacting protein 3 like)
- C1orf115 (chromosome 1 open reading frame 115)
- C1RL (complement C1r subcomponent like)
- CAMK2N1 (calcium/calmodulin dependent protein kinase II inhibitor 1)
- CCL20 (C-C motif chemokine ligand 20)
- CCNG2 (cyclin G2)
- CDH3 (cadherin 3)
- CES2 (carboxylesterase 2)
- CFB (complement factor B)
- COBL (cordon-bleu WH2 repeat protein)
- DDC (dopa decarboxylase)
- DHCR24 (24-dehydrocholesterol reductase)
- DHCR7 (7-dehydrocholesterol reductase)
- DHRS3 (dehydrogenase/reductase 3)
- EFNA1 (ephrin A1)
- ELOVL6 (ELOVL fatty acid elongase 6)
- ERBB3 (erb-b2 receptor tyrosine kinase 3)
- FABP7 (fatty acid binding protein 7)
- FADS1 (fatty acid desaturase 1)
- FADS2 (fatty acid desaturase 2)
- FGFR4 (fibroblast growth factor receptor 4)
- FGG (fibrinogen gamma chain)
- FMO5 (flavin containing dimethylaniline monoxygenase 5)
- FOXO1 (forkhead box O1)
- GALNT14 (polypeptide N-acetylgalactosaminyltransferase 14)
- GDPD5 (glycerophosphodiester phosphodiesterase domain containing 5)
- GLS (glutaminase)
- GOLGA8H (golgin A8 family member H)
- GPX2 (glutathione peroxidase 2)
- GRB10 (growth factor receptor bound protein 10)
- GSTA1 (glutathione S-transferase alpha 1)
- HMGCR (3-hydroxy-3-methylglutaryl-CoA reductase)
- HMGCS1 (3-hydroxy-3-methylglutaryl-CoA synthase 1)
- IDI1 (isopentenyl-diphosphate delta isomerase 1)
- IL17RB (interleukin 17 receptor B)
- INSIG2 (insulin induced gene 2)
- KCNK1 (potassium two pore domain channel subfamily K member 1)
- KDM5A (lysine demethylase 5A)
- KLHL21 (kelch like family member 21)
- KLHL24 (kelch like family member 24)
- KRT23 (keratin 23)
- KRT81 (keratin 81)
- KYNU (kynureninase)
- LDLR (low density lipoprotein receptor)
- LSS (lanosterol synthase)
- MAF (MAF bZIP transcription factor)
- MME (membrane metalloendopeptidase)
- MSMO1 (methylsterol monooxygenase 1)
- MXI1 (MAX interactor 1, dimerization protein)
- N4BP2L1 (NEDD4 binding protein 2 like 1)
- NFAT5 (nuclear factor of activated T cells 5)
- NPIPB3 (nuclear pore complex interacting protein family member B3)
- NUPR1 (nuclear protein 1, transcriptional regulator)
- OAT (ornithine aminotransferase)
- OGA (O-GlcNAcase)
- OPTN (optineurin)
- PFKL (phosphofructokinase, liver type)
- PIK3IP1 (phosphoinositide-3-kinase interacting protein 1)
- PIK3R1 (phosphoinositide-3-kinase regulatory subunit 1)
- PLCB1 (phospholipase C beta 1)
- PNRC1 (proline rich nuclear receptor coactivator 1)
- PROM1 (prominin 1)
- QPCT (glutaminyl-peptide cyclotransferase)
- RAB40B (RAB40B, member RAS oncogene family)
- RAP2A (RAP2A, member of RAS oncogene family)
- RELB (RELB proto-oncogene, NF-kB subunit)
- RETREG1 (reticulophagy regulator 1)
- RNF103 (ring finger protein 103)
- S100P (S100 calcium binding protein P)
- SC5D (sterol-C5-desaturase)
- SCD (stearoyl-CoA desaturase)
- SCGB1D2 (secretoglobin family 1D member 2)
- SCPEP1 (serine carboxypeptidase 1)
- SEL1L3 (SEL1L family member 3)
- SERPINA5 (serpin family A member 5)
- SGCB (sarcoglycan beta)
- SLC47A1 (solute carrier family 47 member 1)
- SLC6A8 (solute carrier family 6 member 8)
- SPARC (secreted protein acidic and cysteine rich)
- SPINK1 (serine peptidase inhibitor Kazal type 1)
- SQLE (squalene epoxidase)
- ST3GAL5 (ST3 beta-galactoside alpha-2,3-sialyltransferase 5)
- SULT1C2 (sulfotransferase family 1C member 2)
- TF (transferrin)
- TM4SF20 (transmembrane 4 L six family member 20)
- TNS3 (tensin 3)
- TSPAN8 (tetraspanin 8)
- UGT2B28 (UDP glucuronosyltransferase family 2 member B28)
- VAT1 (vesicle amine transport 1)
- WIPI1 (WD repeat domain, phosphoinositide interacting 1)
- WWOX (WW domain containing oxidoreductase)
- YPEL5 (yippee like 5)

Down-regulated or lower (58):
AURKA BAG2 BIRC5 CCNA2 CD24 CDC20 CDK1 COL1A1 COL3A1 COL6A3 CTPS1 CXCL14 DLGAP5 DNM1L EFEMP1 EMG1 FABP5 FOSL1 GAL IER3 ISG15 JPT1 LAMP3 LUM MCM10
MED28 MELK MYCBP ODC1 PHLDA1 PLK1 POSTN PRDX4 PRPF4 PRPS1 PTTG1 RBP1 RGS4 RNASEH2A RPL26L1 RPL39L RRM2 S100A8 SAMSN1 SELL SFN SMYD2 SOX4 SPINK2 THBS1
TNC TPSAB1 TPSB2 TRIP13 UBE2C VCAN VRK1 YKT6
